# CAMKV

Organism: Homo sapiens
Source: Harmonizome dataset LINCS L1000 CMAP CRISPR Knockout Consensus Signatures
Set type: gene perturbation
Association: gene-gene associations by differential expression of gene A following perturbation of gene B
Measurement: gene expression by L1000 assay

CaM kinase-like vesicle-associated.  (NCBI Entrez Gene Database, 79012)

Increased expression (249):
FASN ASPN STAT3 SLC20A1 WDR7 DNAJA3 RNASE1 SNAI2 AMIGO2 RRS1 APOD FABP4 TNS3 PPP3CA TPSAB1 PLXNA2 COMP NEAT1 RIN2 SKIC2 PLK1 NBPF10 PFN2 PRKAR2B THBS1
SEMA3C TOB1 KANK1 CADM1 RCAN2 ELN NPEPL1 CXCL9 TGFB1 ADIPOQ PTK2 LAMP5 LCP1 MECOM PRRC2A MICAL2 PRKCZ SLC4A2 TNK2 PLIN1 CD320 CIT STK39 PCK1 FGFR3
PDGFRL OBSL1 PTGIS SLCO4A1 DVL1 FST ZBTB18 PDPK1 NNMT TNNT1 DDAH1 RRAGA SMAD7 MAP7 KLF13 PDGFRA CTSK ELOVL5 BRD4 H1-0 GAS1 PLD3 DYNLL1 GOLIM4 MFAP2
SLC26A2 EML3 H1-2 ADH1B COL11A1 TWIST1 AASDHPPT NXN SGCE ATP2A2 CHN1 GAS6 TFF3 LRFN4 PLCXD1 SNX7 C4BPA PLEC RAPSN MCM7 COL10A1 TOX3 DUSP7 PKP2 ZCCHC2
NCDN PTPN3 PTMS SST DNMT1 NRGN PLXNA1 AGRN CST3 CD36 MPRIP PTP4A3 CDK2AP1 ANPEP ABCC4 TSC2 PMP22 NSMF TBC1D9 LGR5 FBLN1 COL16A1 ECM2 MAZ DOCK9
NAXD ELOC NCOA2 CPSF1 SYNGR3 GRK2 AGAP1 MGAT4B MAN1A2 DGKZ TXNL4A TOMM40 RUNX1 RTN2 KRAS DLGAP4 TMEM70 PAXIP1 CACNA2D2 STK25 GNAI1 MOK TUBG1 TIMM13 AZGP1
ABCA2 CILP CENPB SEPHS2 MDK NOTCH2 LRPAP1 DPYSL2 SEC14L1 SH3GLB2 CNN3 EHF PLPP2 NEDD4L BAD REC8 PAFAH1B1 MMP9 ANKRD11 CCL19 AREG ACSM3 AKAP9 BASP1 CHST2
ATP13A2 HSD17B2 MN1 ADGRF5 CEL MIR22HG PDE4A PLAT INSIG1 RANGAP1 PANK3 SLC30A1 TCF4 MPC2 CCNE1 BCAT2 PDE4DIP CDH11 SERPINF1 SCUBE2 SMYD3 NT5E SPINK1 SH3BP4 IFRD2
LRRC15 DRAM1 GNG11 HAUS3 THAP12 DPYSL3 CFTR DCXR CKAP4 G0S2 GATA2 MTMR1 PTGS2 HMGB3 BICC1 PEG10 STAU2 BTBD3 VARS1 MYH10 PLCB3 PLXNB1 THOC6 SLC38A1 GNB2
MYBL1 KAT2B ZNF395 CENPT ATP2B2 KLHDC3 ANKS1A PDZRN3 MAPK8IP3 HERC2 PNPLA6 CAPN2 ADARB1 SPTBN2 C4BPB TMEM259 HTRA1 BOP1 E4F1 ESRP2 ZMIZ1 PLIN2 FAM3C GGH

Decreased expression (250):
SSBP2, KYNU, MAL, CSTA, ABCG2, AKR1B10, CXCL8, ABLIM1, CRYAB, PI3, FABP7, CASP10, LY6D, KRT13, NRN1, PDZK1IP1, AQP3, TNFAIP3, NELL2, CCL20, GLOD4, ASS1, GYPC, TARBP1, ZDHHC6,
HBB, NEBL, PAN2, SPRR3, KCNJ16, SNX11, CXCL5, FCGBP, RGS10, KRT19, TFPI, IKBKE, LTF, CXADR, COG7, GAPDH, SELENOP, S100P, SERPINB4, OGA, PTHLH, ADGRG2, RNASET2, SLPI, TSPAN31,
MT1F, PELI2, KRT15, ALOX5AP, KRT6A, ALDH1A2, CEACAM5, SLC2A3, SORD, DNTT, PRUNE2, CNR1, KRT81, LCN2, COX15, GAP43, DEFB1, ISG20, RPL36, TACSTD2, BHLHE41, CEACAM6, GSTP1, CREG1, SERPINB1,
CES1, PGAM1, CXCL12, TRMT2B, GDI2, BBOX1, NMB, LAPTM5, TMEM45A, TCF7, PRKCQ, BMP7, ARPC3, DLST, CLEC11A, BEX3, IL2RG, UGT2B28, RARRES1, IFI27, PARM1, ADPRM, RETREG1, IER3, CDH6,
TNFSF10, WFDC2, DUOX2, NES, MUC4, TRIM16, CLDN7, SPRR1B, CRABP2, AK4, SRPX2, ATP6V1D, SPRED2, CDKN1A, RELB, TFF1, MED6, CD3D, MS4A1, ACOX2, SLC35A5, PLAUR, ITM2A, EXOC5, CA12,
CREM, ABHD6, CHEK2, FOXE1, KLF6, NTRK2, EIF4A1, SERPINB9, SNHG32, FLI1, UCHL1, PCSK1, PHLDA1, S100A9, RPS17, S100A7, ACTC1, PALLD, LPAR6, EDNRB, INAVA, STON1, AKAP8, FMO4, SORBS2,
TKTL1, USP14, RPS26, HLA-F-AS1, KIF5C, LY96, GALNT12, CHGB, SNCA, POU4F1, SPINK2, AKR1A1, NPR3, LTB, TMEM100, PFDN5, ARMCX6, HSPD1, GNA13, MT1X, CXCL6, SELL, IGSF1, SMARCD2, ANXA2P2,
GNA14, MOCS2, CNOT4, KCNMB1, RAB8B, ATF3, RNF125, PPBP, ERAP2, ZNF274, RCBTB2, RUBCNL, CRK, RPL26, UBA6, KLK6, KL, VNN1, GPR183, NAPG, OLFML3, PTPRZ1, PITX3, PAPPA, MEG3,
AKAP12, SHOC2, LGALS13, CD69, MT1G, ATF4, CPVL, NIT2, TMOD3, ANKRD13C-DT, C1orf54, ARHGDIB, TRIM29, CSGALNACT1, SAT1, OLFM1, ZNF44, PLEKHA1, UQCRC2, NQO1, MUC5AC, BLVRB, ESD, EIF4B, SLC2A5,
RHOF, SLC7A11, RHOB, ARPC5, SALL1, HOMER1, LASP1, FHL1, SYK, TENM1, DNAJC12, CFDP1, MR1, AOX1, DUSP5, RMND1, MMP12, LCK, PRDX1, TFDP2, CREB5, NIPSNAP1, NR0B1, ARHGAP15, SLC47A1

Link: https://ncbi.nlm.nih.gov/gene/79012
